Gene list: APMAP
Species: Homo sapiens
Database: Harmonizome dataset CM4AI KOLF21J CRISPRi Gene Perturbation Atlas
Description: adipocyte plasma membrane associated protein.  (NCBI Entrez Gene Database, 57136)
Set type: gene perturbation
Association: gene-gene perturbation associations by differential expression of gene A following perturbation of gene B
Measurement: gene expression by RNA-seq

Increased expression (212):
THPO, NDRG1, XPNPEP2, GPR75, DNM1L, AGTR1, INHBB, DNAJC5G, SLC6A4, SLC6A7, TNRC6B, NTRK1, NTRK2, AKR1D1, FAM43B, PTGDR2, CLDN2, MTNR1B, TBX20, CES3, SLC22A16, PRLHR, GPR4, WDR87, GPR52,
PAX2, SIGLEC5, CD93, TAS2R1, TNFSF10, SIRT5, ANKRD34A, NRROS, ATF4, PCDH8, DET1, CDKN2B, SCN2B, IL22RA1, PPBP, HCRTR1, HES5, PGBDF, KRT20, PEAR1, SH2D7, WT1, GNAT3, C3orf80, DRC11L,
PCDHGA9, USP4, TCERG1L, DUSP8, OR2T8, FMOD, SLC2A2, ADRB3, MYPN, LY6H, SPATS1, SELE, FSAF1, PNMA6F, ANKRD42-DT, MAP3K4-AS1, RHEX, DNAAF6, TEX55, SPDYE9, CCDC198, GUCY1A1, LY6K, GCSAM, MYH13,
AWAT1, ADGRG1, TLR6, IL5, COXFA4L3, C1orf162, GOLGA7B, C10orf67, FCER2, MIP, PRRT4, CNTN6, HNF1B, LTB, PRG4, IGF1R, DENND3, UTS2, RGS21, KIAA0586, LSP1, OLAH, OR1L8, CHRM1, ERICH3,
TESPA1, OTC, CXCR6, QNG1, CYSLTR1, LRRIQ3, DCAF8, F2RL2, KRT3, PCDHGB4, POTEI, ADGRF5, CALML6, TOPAZ1, ANKRD62, ROR1, SERPIND1, HHIP, ZNF366, TCP11X2, HUS1B, RSPH10B, PWP1, CCNI2, MYLK3,
NXF2B, PCDHAC2, CASQ2, GAS2L2, ETV3L, GOLGA8K, OTOP2, POGZ, ENTPD8, DRD2, CCL15, LYL1, KLK11, EGR4, CTXN2, SLC4A1, NR5A1, OR52N1, BIN2, VOPP1, JMJD1C, GPR171, MYOZ2, CHRDL2, CACNG3,
CD226, GAD2, ZNF804B, GPD1, NRGN, CABIN1, CLEC2A, PRSS22, ORMDL1, SMCO1, HES2, OIT3, THSD1, LRRC38, THEM5, RGPD4, SLC28A2, TTLL4, ACVRL1, ANKK1, COPZ2, ANGPTL5, DHRS9, PRDM16, DIO3,
TCN1, ENPP3, GPRC5D, NKX1-2, DROSHA, DICER1, TRAPPC11, SLC25A43, TRPC7, KCTD4, NDP, NAV3, MYZAP, TMEM255B, SLC7A6OS, NTS, DNAJC16, TRAPPC13, ZNF525, HASPIN, ZNF865, DES, A4GALT, ABCA12, TXLNB,
TIGD6, LRIG1, CDK11A, UFM1, ARID4A, ADGRL2, STIL, SRFBP1, TOM1, MTA1, ZFAND6, RBM10

Decreased expression (80):
PLEKHG7, BMP2, MPP4, PDE1B, ASCL5, ANO3, ANXA9, RALA, LAMP3, FUT3, MMRN2, SLITRK1, HBM, TMEM121, PRMT1, RPS27A, PCDHA5, CCNB1IP1, CKM, APMAP, MUL1, ILK, GABBR2, POGLUT1, SLC39A4,
S100A4, CARD8, SUN3, CD177, PKHD1L1, TIGD3, ABTB1, POU6F1, LIN7C, WBP4, H4C2, YWHAQ, DEFB131B, DAPL1, SERPINB9, C22orf42, PLAAT2, LDLR, FNDC1, SOWAHD, PAG1, SNTA1, MYOCOS, RAG2, RAP1B,
HMBOX1, ATP6V0B, KIF19, DGKB, ZC3H7A, ADRA2B, SV2B, SLCO2A1, SERPINI2, SUGP1, MTRF1L, INO80, ZNF283, GALNT3, MGST1, ZIM3, DYNC2LI1, C1orf50, RAI2, PSMA3, NKAPD1, COXFA4, MXRA8, CEP70, OLFM1,
ZDHHC4, LINC02762, RPL22L1, PWWP3A, MBLAC2
